# linc1388 experiment 90 (part 2 of 2)

Organism: Mus musculus
Source: LncRNA2Target, expression changes after lncRNA knockdown or overexpression

Genes that go up, continued:
Nsa2, Nsmce3, Nt5c1b, Ntrk1, Nts, Ntsr2, Nudt12, Numbl, Nup50l, Nupr1, Nwd2, Nxnl2, Oas1b, Oas1e, Oas2, Oas3, Oasl1, Oaz3, Obi1, Obox1, Ocstamp, Ogfr, Olfml3, Omd, Onecut1,
Onecut2, Oosp1, Opn1mw, Oprk1, Or10aa1, Or10ag58, Or10ak16, Or10c1, Or10d5, Or10g7, Or10j27, Or10j3, Or10j7, Or10p21, Or10q12, Or10s1, Or10z1, Or11g2, Or11l3, Or12d13, Or12d14-ps1, Or12e1, Or12j4, Or13a20, Or13a26,
Or13c7, Or13c7c, Or13c7d, Or13p3, Or13p5, Or14c41, Or14j5, Or1b1, Or1e17, Or1e21, Or1e31, Or1e33, Or1f12, Or1j12, Or1j14, Or1j17, Or1j18, Or1j21, Or1m1, Or1n1, Or1n2, Or1r1, Or2a5, Or2aa1, Or2ad1,
Or2ag15, Or2ag20, Or2ah1, Or2at1, Or2av9, Or2b28, Or2b4, Or2d4, Or2n1, Or2n1c, Or2r2, Or2t48, Or2y1g, Or3a1, Or3a1b, Or4a15, Or4a2, Or4a68, Or4c103, Or4c107, Or4c11, Or4c116, Or4c122, Or4c123, Or4c12b,
Or4c3, Or4c35, Or4c3d, Or4c58, Or4d10c, Or4d6, Or4f14b, Or4f57, Or4f6, Or4k45, Or4k52, Or4l15, Or4n4, Or4p18, Or4p23, Or4s2b, Or4x13, Or51a25, Or51a43, Or51a8, Or51ah3, Or51e1, Or51f23b, Or51g2, Or51h1,
Or52ab4, Or52ad1, Or52e8b, Or52h2, Or52i2, Or52k2, Or52r1c, Or52u1, Or52w1, Or52z12, Or55b4, Or56b1, Or5ac19, Or5ac20, Or5ac25, Or5af1, Or5an1b, Or5b102, Or5b104, Or5b117, Or5b98, Or5bh3, Or5d36, Or5g26, Or5h17,
Or5h22, Or5m10b, Or5m13b, Or5p1, Or5p63, Or5p68, Or5t16, Or5t7, Or5v1b, Or6b3, Or6c202, Or6c211, Or6c213, Or6c217, Or6c74, Or6c88, Or6e1, Or6k6, Or6p1, Or6z1, Or6z7, Or7a39, Or7a41, Or7c70, Or7d9,
Or7g16, Or7g18, Or7g21, Or7g34, Or8b1, Or8b12i, Or8b1d, Or8b4, Or8b48, Or8b50, Or8b53, Or8d23, Or8g24, Or8g27, Or8g2b, Or8g54, Or8i2, Or8j3, Or8k22, Or8k25, Or8k27, Or8k38, Or8s8, Or9g4b, Or9m1,
Or9m1b, Or9r3, Or9s15, Or9s27, Orai2, Orm3, Oscar, Osr2, Otc, Otof, Otog, Ott, Ovch2, Ovgp1, P2rx3, P2rx5, P2ry12, P3h4, Pabpc6, Padi2, Padi6, Palmd, Pals2, Paqr3, Paqr8,
Pard3, Parm1, Parvb, Pax1, Pax2, Pax3, Pax4, Pax7, Pcdh10, Pcdh17, Pcdh8, Pcdh9, Pcdha4, Pcdhb11, Pcdhb14, Pcdhb15, Pcdhb17, Pcdhb20, Pcdhb5, Pcdhb6, Pcdhga4, Pcdhga7, Pced1a, Pcf11, Pcp4,
Pcsk2, Pcsk4, Pcsk9, Pcyt2, Pdc, Pdcd1, Pde10a, Pde11a, Pde3b, Pde4d, Pde6b, Pde8b, Pdlim2, Pdlim7, Pdxdc1, Peli3, Per3, Perm1, Pex19, Pex5l, Pf4, Pfkfb1, Pfkfb2, Pfpl, Pgap1,
Pgap3, Pgap6, Pgls, Pglyrp1, Pglyrp2, Pgm2, Pheta1, Phex, Phf20l1, Phgdh, Phlpp1, Phlpp2, Phxr1, Phyhipl, Pi4kb, Pigb, Pign, Pigu, Pih1d1, Pik3cd, Pik3cg, Pik3r5, Pik3r6, Pilrb1, Pimreg,
Pinlyp, Pirb, Pkd1l1, Pkn1, Pkp1, Pla2g12b, Pla2g2e, Plaat5, Plac1, Plaur, Plcb1, Plce1, Plch2, Plcxd2, Plek, Plekha6, Plekhg3, Plekhg6, Plekhj1, Plekhs1, Plg, Pllp, Plpp7, Plppr2, Plppr3,
Plppr4, Plscr2, Plscr3, Pltp, Pnma8a, Podxl, Pold4, Polq, Polr3a, Pom121, Pomgnt2, Pomt2, Pon2, Pot1b, Pou2af1, Pou2f2, Pou2f3, Pou3f2, Pou6f2, Ppargc1a, Ppfia2, Ppm1k, Ppnr, Ppp1r18os, Ppp1r3a,
Ppp1r3d, Ppp1r7, Ppp2r2b, Ppp2r3a, Ppp2r5d, Ppp4r1l-ps, Pptc7, Pramel1, Pramel39-ps, Pramel7, Prb1b, Prdm11, Prdm8, Preb, Prg4, Prima1, Prkca, Prkch, Prkcq, Prkg1, Prl, Prl2b1, Prl7c1, Prl7d1, Prl8a8,
Prm2, Prodh2, Prok2, Prop1, Prph2, Prr27, Prr30, Prss21, Prss22, Prss23, Prss29, Prss30, Prss34, Prss37, Prss39, Prss42, Prune2, Prx, Psg19, Psg23, Psg27, Pspn, Pstpip1, Ptchd3, Ptgds,
Ptger1, Ptger2, Ptger4, Ptges, Ptges2, Ptgir, Pth, Pth2, Pthlh, Ptpdc1, Ptpn22, Ptpn3, Ptpn4, Ptpn7, Ptpn9, Ptprb, Ptprh, Ptprm, Ptpro, Ptprq, Ptprt, Ptprz1, Ptrh2, Pudp, Pxdc1,
Pxmp4, Pxt1, Pygo1, Pyroxd2, Pyurf, Qng1, Qrfp, Qsox2, Rab19, Rab34, Rab37, Rab39b, Rab40b, Rab43, Rab5b, Rab6b, Rabac1, Rabepk, Rabgap1l, Rac2, Ramp1, Ranbp3, Rap2a, Rapgefl1, Raph1,
Rapsn, Rara, Rarb, Rarres2, Rasal3, Rasgrf2, Rasgrp1, Rasl10a, Rax, Rbfox1, Rbm12b1, Rbm41, Rbm43, Rbm44, Rbp2, Rcvrn, Rdh19, Reg3g, Rel, Rem2, Retn, Retnla, Retreg2, Rflnb, Rfng,
Rftn2, Rfx3, Rfx4, Rgl3, Rgs1, Rgs13, Rgs18, Rgs5, Rhobtb1, Rhoh, Rhov, Rhox13, Rictor, Riiad1, Rilpl2, Rims4, Rin3, Ripor2, Ripply3, Rmdn2, Rmnd1, Rnf170, Rnf227, Rnf32, Rnf38,
Rnh1, Rnls, Robo3, Ropn1l, Ror1, Ror2, Rorc, Rp1, Rpap2, Rpe65, Rplp0, Rpp40, Rpsa, Rpusd3, Rras, Rsad2, Rsph14, Rsph3a, Rspo3, Rspo4, Rtkn, Rtl5, Rtl8c, Rtn4rl2, Runx1,
Runx2, Runx3, Rusc2, Rxfp1, Rxrb, S100a3, S100a5, S100a8, S100b, S100g, Saa2, Saa3, Sack1e, Sag, Samd5, Samd9l, Sash3, Sbpl, Scara5, Scarf2, Scart1, Scd3, Scel, Scg2, Scg3,
Scgb1a1, Scgb2b20, Scgb3a2, Scin, Scml2, Scml4, Scn2b, Scn4a, Scnn1a, Scnn1b, Scrt1, Scube1, Scx, Sdk1, Sec14l3, Selenov, Selplg, Sema3a, Sema4b, Sema4g, Semp2l1, Semp2l2b, Senp6, Septin14, Septin3,
Serac1, Serhl, Serpina10, Serpina12, Serpina1f, Serpina3b, Serpina3c, Serpina3k, Serpina3n, Serpina4-ps1, Serpina6, Serpina7, Serpina9, Serpinb1c, Serpinb3c, Serpinb6b, Serpinb9e, Serpinc1, Serpine1, Setd4, Sf3a2, Sfxn4, Sgcd, Sgcg, Sgcz,
Sgms1, Sgms2, Sgta, Sh2b3, Sh2d1a, Sh2d2a, Sh3bgr, Sh3bp2, Sh3bp4, Sh3rf2, Sh3rf3, Sh3tc1, Sh3tc2, Shank3, Shb, Shbg, Shc3, Shc4, Shisa5, Shisa7, Shisal2b, Shprh, Sidt2, Siglec1, Siglece,
Siglecg, Sil1, Sirpa, Sit1, Six3, Skint11, Sla, Sla2, Slamf9, Slc12a3, Slc12a9, Slc13a5, Slc14a1, Slc15a2, Slc16a12, Slc16a8, Slc17a1, Slc17a6, Slc1a2, Slc22a15, Slc22a16, Slc22a17, Slc22a21, Slc22a4, Slc22a5,
Slc22a6, Slc22a8, Slc23a1, Slc23a3, Slc24a3, Slc24a4, Slc25a18, Slc25a27, Slc25a29, Slc25a34, Slc25a41, Slc25a45, Slc26a3, Slc26a7, Slc28a2, Slc29a3, Slc2a10, Slc2a12, Slc2a6, Slc33a1, Slc35a2, Slc35b2, Slc35f6, Slc35h1, Slc36a1,
Slc36a3, Slc36a4, Slc37a2, Slc38a3, Slc39a13, Slc39a3, Slc41a2, Slc44a5, Slc45a1, Slc45a3, Slc45a4, Slc46a1, Slc46a2, Slc4a1, Slc4a9, Slc5a3, Slc60a1, Slc68a2, Slc6a12, Slc6a13, Slc6a17, Slc7a1, Slc8a1, Slc9a2, Slc9a6,
Slc9a7, Slco1a4, Slco1c1, Slfn2, Slfn5, Slfnlnc, Slit1, Slitrk1, Slitrk2, Sln, Smagp, Smim18, Smim45, Smoc2, Smpd1, Smpdl3a, Smtnl1, Smurf2, Sncb, Sncg, Snora69, Snph, Sntb1, Snx22, Snx9,
Sobp, Socs7, Sofu1, Sorcs2, Sost, Sostdc1, Sox10, Sox19, Sox5, Sp100, Sp140l2, Spa17, Spaca7, Sparcl1, Spata1, Spata17, Spata18, Spata2l, Spata31g1, Spata31h2, Spatc1l, Spdye4c, Specc1l, Speer4f1, Speg,
Spic, Spindoc, Spink12, Spinkl, Spint4, Spire2, Spmap1, Spmap2, Spmip10, Spmip4, Spmip9, Spns2, Spo11, Spon1, Sprr1a, Sprr1b, Spsb2, Sqstm1, Srbd1, Src, Srpx2, Srsf12, Ssh2, Ssh3, Ssmem1,
Sstr1, Ssty1, Ssxb1, St3gal6, St8sia4, St8sia6, Stab1, Stambpl1, Stap1, Stfa1, Stfa2, Stfa3, Stk32a, Stk36, Stoml3, Ston1, Stpg2, Stra6l, Strc, Stx19, Stx1a, Stx7, Stxbp5, Sult1a1, Sult1c2,
Sult3a1, Sult5a1, Sun5, Surf1, Surf4, Sva, Svs6, Swsap1, Sycp1, Sycp1-ps1, Sycp2, Syn2, Syn3, Syne3, Syne4, Synpr, Syt1, Syt12, Syt16, Syt8, Sytl2, Sytl4, Tab1, Tac2, Tacr3,
Taf4b, Taf9b, Tal1, Tas2r136, Tasl2, Tat, Tatdn3, Tbc1d17, Tbc1d22b, Tbc1d24, Tbc1d4, Tbc1d8b, Tbck, Tbrg1, Tbx1, Tbx10, Tbx18, Tbx20, Tbx21, Tbx6, Tc2n, Tcea2, Tceanc, Tcerg1l, Tchhl1,
Tcl1b2, Tcp10c, Tcp11x2, Tcrb-J, Tcstv1a, Tcstv2c, Tcstv3, Tdo2, Tdpoz9, Tecpr2, Tek, Tekt5, Tektip1, Tenm2, Terb1, Terb2, Tescl, Tesmin, Tespa1, Tex26, Tex264, Tex35, Tex36, Tex47, Tfap2b,
Tfeb, Tfec, Tff1, Tfpi2, Tfr2, Tg, Tgfbr1, Tgfbr3, Tgm2, Tgm5, Tha1, Thap4, Thap6, Them6, Themis, Thrsp, Ticam2, Tifa, Tigd5, Timd2, Tinagl1, Tlcd3a, Tle2, Tlr4, Tlr5,
Tlr6, Tlr8, Tm4sf4, Tmed1, Tmed11, Tmed3, Tmem101, Tmem106c, Tmem115, Tmem132d, Tmem150a, Tmem190, Tmem205, Tmem217, Tmem221, Tmem222, Tmem223, Tmem254, Tmem255a, Tmem260, Tmem35a, Tmem37, Tmem51, Tmem59, Tmem63a,
Tmem63c, Tmem72, Tmem74, Tmem79, Tmem86b, Tmem97, Tmigd1, Tmod1, Tmod4, Tmprss11d, Tmprss13, Tmprss15, Tmprss2, Tmprss4, Tmprss6, Tmsb15a, Tmtc3, Tmub1, Tnfaip6, Tnfaip8l2, Tnfrsf13b, Tnfrsf18, Tnfrsf1b, Tnfrsf8, Tnfsf12,
Tnfsf13b, Tnfsf9, Tnmd, Tnni1, Tnnt2, Tnnt3, Tns1, Tnxb, Togaram2, Tor1a, Tor2a, Tox, Tpbg, Tpbpa, Tpcn1, Tpk1, Tppp3, Tpra1, Traf3ip3, Tram1l1, Trappc9, Trav16d-dv11, Trdn, Trem2, Treml1,
Trex1, Trgv2, Tril, Trim10, Trim29, Trim30a, Trim45, Trim62, Trim65, Trp53rkb, Trpc1, Trpc3, Trpm6, Trpm8, Trpt1, Tsc22d2, Tsc22d4, Tsen54, Tsga8, Tshz2, Tsku, Tslp, Tspan17, Tspo, Tspyl2,
Tspyl5, Tssk5, Ttbk1, Ttc16, Ttc19, Ttc29, Ttc36, Ttc39d, Ttc5, Ttc9b, Ttll11, Ttll13, Ttll3, Ttll7, Ttpa, Tuba3a, Tubg2, Tulp1, Txndc2, Tyro3, Tyrobp, Tyw2, Uba1y, Ube2d-ps, Ube2q2l,
Ube2ql1, Ubtd1, Ubxn11, Ubxn6, Ugt2b34, Ugt2b37, Ugt3a2, Ulbp1, Ulk2, Unc79, Unc93b1, Upb1, Upk1a, Upk1b, Upk2, Upk3b, Upp1, Uqcrc1, Use1, Usf3, Usp17la, Usp17lc, Usp26, Usp50, Utp18,
Uty, Uvssa, Uxs1, Vac14, Vamp1, Vamp8, Vash1, Vav1, Vegfb, Vezt, Vgll1, Vipr2, Vmn1r172, Vmn1r183, Vmn1r201, Vmn1r203, Vmn1r21, Vmn1r211, Vmn1r218, Vmn1r235, Vmn1r237, Vmn1r41, Vmn1r53, Vmn1r56, Vmn1r58,
Vmn1r67, Vmn1r73, Vmn1r78, Vmn1r85, Vmn1r90, Vmn2r26, Vmn2r58, Vmn2r89, Vnn1, Vps13b, Vsir, Vstm5, Vwa1, Vwa5b2, Vwa7, Vwc2l, Vwce, Vwf, Wap, Was, Wdcp, Wdfy4, Wdr87, Wdr95, Wfdc1,
Wfdc5, Wfikkn1, Whrn, Wnk4, Wnt3a, Wscd2, Wwox, Xdh, Xist, Xkr5, Xlr, Xlr3c, Xpnpep3, Xrcc1, Yif1a, Yif1b, Yipf2, Yipf7, Yod1, Ypel3, Zbed3, Zbed4, Zbtb33, Zbtb41, Zbtb42,
Zbtb8os, Zc3h3, Zcchc13, Zdhhc14, Zfand4, Zfp125, Zfp128, Zfp169, Zfp189, Zfp235, Zfp24, Zfp260, Zfp3, Zfp316, Zfp334, Zfp352, Zfp354c, Zfp36l2, Zfp386, Zfp397, Zfp446, Zfp451, Zfp458, Zfp467, Zfp536,
Zfp54, Zfp59, Zfp597, Zfp60, Zfp629, Zfp696, Zfp715, Zfp781a, Zfp783, Zfp788, Zfp800, Zfp81, Zfp810, Zfp819, Zfp821, Zfp839, Zfp9, Zfp94, Zfp972, Zfpl1, Zfpm2, Zfr2, Zfy1, Zfyve19, Zfyve28,
Zgpat, Zic5, Zim2, Zkscan8, Zp1, Zp3r, Zscan29, Zscan30

Genes that go down (800):
Armcx3, Zmiz1, Upf3b, Nop56, Zfp449, Malt1, Rhoq, Tmem64, Ccdc47, Samd8, B230337E12Rik, Gnl3, Asxl2, Gm3604, Dhx33, 2610002J23Rik, Nbeal1, Smap2, Ap3d1, Tulp2, Dph3b-ps, Pdik1l, Ccdc92, Mirg, Mysm1,
Zmym2, Kdm7a, Sirt7, Cep135, Patl1, Crabp1, Pcsk1, Tbp, Wdr59, Adcy3, Morc3, Abl1, Tbx2, Phospho2, Ifnz, Helq, Ddx11, Fen1, Peg10, Abhd5, Socs6, Irak1bp1, Arih2, Cacfd1, Slc19a1,
Carmil1, Rnf7, Tnfrsf25, Vpreb3, Gfm1, Rev3l, Naf1, Vcpkmt, Arrdc2, Zfp267, Arfrp1, Ccnt1, Gm5396, Rbm26, Slc25a36, Myd88, Snhg7, Fsd1l, Psmc3ip, Map7d3, Csnk2a2, Ylpm1, Dbt, Usp31, Mapk1ip1,
Rc3h1, Ifnlr1, Dclre1b, Smim13, Ubp1, Ptprj, Rpl6, Madd, Asb13, Tmem87a, Zfx, Zfp820, Adar, Sclt1, Zmat3, Smpdl3b, Tmem82, Zscan18, Niban1, Nedd1, Kif20b, Fastkd1, Ttc9, C1ra, Oxr1,
Mlf1, Dnajc8, Senp1, Cdkn2aip, Copg1, 2810416G20Rik, Zc3h6, Zfp280c, Diablo, Casc3, Slc9b1, Zfp507, Tnks, Sap25, Bod1l, Smc1a, Mcm9, Pno1, Ddx27, Zfp319, Fchsd1, Wdr89, Magi2, Ubl3, Slc16a10,
AW549877, Nfx1, Ipo9, Cnot11, Phlda2, Kbtbd8, Spata7, Arhgap6, Trim21, Lix1l, Fbxo15, Dock11, Ppp1r15b, Vav2, Cdc37l1, Gm10401, Phf21b, Mdp1, Zfp934, Zfp933, Acadsb, Khdrbs1, Rnf126, Siral2, Mrpl18,
Or5b21, Stag1, B4galt7, Phf6, Dync2h1, Bicd2, Cant1, Mpp7, Tmem161b, Rsbn1l, Sgk2, Dennd11, Ap3s2, Marchf5, Zfp27, Gmds, Pced1b, Gm6020, Ercc8, Ttc8, Phf12, Dgcr8, Nfatc2ip, Ankrd12, 5830417I10Rik,
Alkbh8, Dennd10, Alg12, Cep295, Diaph2, Zbtb20, Epha7, Tbc1d23, Galnt6, Cdk20, Otub2, Phip, Rps6ka2, S1pr3, Nudt21, Zfp984, Mtss1, Clock, Dock4, Nom1, Itga9, Ubac2, Rabep1, Ceacam1, A730063M14Rik,
Ube2i, Carm1, Fas, Uba6, Ccsap, Nfatc4, Med20, Vrk2, Shroom2, Baiap2, Boc, Chka, Cntrl, Rpap3, Zcchc12, Cyrib, Ddx46, Prps2, Zfp217, Klhl20, Proser1, Wdr26, Btg3, Lysmd2, Usp25,
Cald1, 8430406M14Rik, Adi1, Nxph3, Prpf18, Utp25, Ptpn23, Atad2, Pgp, Ddit3, Vps26a, Fam117b, Dag1, Mtrr, En2, Zfp526, Atp13a3, Elmo1, Ankrd27, Exog, Nin, Ldlrap1, Prkx, Popdc1, Zfp207,
Ric8b, Nkrf, Zfp106, Gm14326, Kdm4c, Napepld, Tmppe, Rnf214, Smc5, Ralgapa1, Gm527, B230219D22Rik, Slc32a1, Usp40, Tox3, Dhx37, Hbs1l, Washc5, Slc35a3, Hspe1, Slx4ip, Cfap299, Lyar, Plekhg4, Mospd2,
Strap, Polk, Wdr11, Eeig2, Zfp90, Dcun1d4, Lbh, Mto1, Atf7ip2, Zfp184, Rif1, Lgi2, Spring1, Gpatch2, Syf2, Serpina3m, Ggps1, Sypl1, Plxna3, Zfp866, Gls, Reps1, Clca3a1, Aplnr, Ccdc14,
Nol10, Zbtb38, Zfp609, Mdfic, Tlr2, Chd1, Ppp6r2, Pik3r3, Pde2a, Zfp846, Myo7a, Rundc3b, Timm29, Mapk8, Dhx58, Ppp6c, Sbno1, Mpdz, Dipk1a, Bcl2, Ifi211, Ermard, Nek9, Alox5, Pdzd4,
Bbs10, Slc6a15, Dlg5, Prpf4b, Srgap3, L3mbtl2, Mycbp, Lysmd3, Tnpo2, Ogt, Slk, Nfya, Reep3, Shisa8, Lrif1, Sub1, Nfs1, Urb1, Map4k3, Casp4, Zfp644, Trappc11, Hnrnpdl, Dst, Tubgcp4,
Syt7, Sin3a, Cwc27, Zswim4, Armcx6, Fnbp1, Ep300, Metap2, Polr2k, Ipo8, 2310022B05Rik, Uspl1, Gen1, Stra6, Ripk1, Aatk, Aoah, Sh3glb1, Adamts9, Igf2bp1, Tmem185b, Cplane1, Fkbp5, Zfp97, Lrrfip2,
Med13, Usp45, 1300002E11Rik, Gnb4, Eri3, Recql5, Trpm7, Mbtd1, Rmdn3, Adss, Plbd1, Polr2b, Utp20, Sema4f, Ddhd1, Trp53rka, Scyl2, Tmub2, Cilp2, Tbc1d19, Cdk7, Sh3gl2, Gramd4, Mcph1, Trim8,
Esrp1, 5031439G07Rik, Nudcd1, Gfm2, Naca, D430019H16Rik, Tmem87b, Pigh, Abhd6, Ddx19a, Ccdc66, Fgf10, Ift80, Dmxl1, Washc4, Btrc, N4bp1, Crem, Simc1, Cnst, Gpr137, Bdp1, Efnb3, Nf2, Tomm34,
Dcaf5, Camkv, Rftn1, Tpp1, Snu13, Zxdc, Actr3b, Pcdh18, Ankfy1, Mturn, Tmc7, Rhot2, Adam17, Trim39, Ngly1, Pcm1, Mup6, Lrch2, Arhgef11, Mthfd2l, Lrrn4cl, Ugt1a6b, Jak3, Hnrnpd, Eif4g1,
Serpine2, Trim41, Fnbp1l, Sass6, Dpysl5, Zfp874b, Parp11, Pwwp2a, Slc38a9, Vamp4, Picalm, Tmeff2, Smg6, 1700021J08Rik, Copa, Zfp599, Slitrk6, Plpbp, Nol9, Entpd5, Rbm25, Vash2, Tbce, Samd4, Engase,
Txlng, Zfp955b, Gigyf2, Mapk9, Akap17b, Rtca, Rarres1, Traf6, Kmt5c, Sgcb, Rsrc2, Sec14l2, Zbtb39, Dll3, Fut8, Arl14ep, Dcaf1, Ttll1, Faap24, 1700025G04Rik, Marchf11, Baz1a, Nhlrc1, Btbd19, Spsb4,
Atg10, Cdc37, Vps37a, Clic4, Zfp640, Gpn3, Eif1, Rab11fip4, Rps28, Ccdc85a, Setbp1, Ybx3, Shf, Cd38, Prkacb, Tnfrsf10b, Cep350, Fkbp11, Tub, Ddx43, Prpf38b, Rprm, Chst10, Rnf20, Arfgef2,
Dnajc13, Tmed9, Bmerb1, Endov, Fgf15, Ube2f, Tollip, Ppip5k2, Itprid2, Nsmce2, Rgs10, Ube2k, Pibf1, Fam193a, Alg14, Tspan15, D130020L05Rik, Zfp65, Paxbp1, Tubgcp6, Tgoln2, Psmd7, Aph1b, Ssx2ip, Zfp273,
Zfp459, Cacybp, Zbtb11, Samd4b, Fktn, Acap2, 4930503L19Rik, Rnf43, Atp10d, Eif4enif1, Chic1, Tet2, 9930017N22Rik, Nefh, E130201H02Rik, Hspa1b, Chrac1, Kpna4, Nup42, Xpo4, Herc2, Topbp1, Esco1, Primpol, Themis2,
Net1, Cbll1, Gm3908, Trio, Spopl, Gja4, Spry4, Alg6, Cops8, Rps6ka3, Nexmif, D930048N14Rik, Nusap1, Dennd1b, Casp3, Rnf2, Luc7l, Prrg4, Gstcd, Tctn3, Xpot, 7030407O06Rik, Rps6kb1, Fam120b, Phc3,
Twsg1, Hps3, Edem3, Dhodh, Zranb1, Spdl1, Kansl1, Tmem209, Igdcc4, Faxc, Nsf, Aifm1, Coa6, Sh2b2, Chac2, Sc5d, C2cd3, Sfxn2, Srek1, Tmem216, Med23, Ctns, Fgf17, Ppm1a, Tia1,
Ahctf1, Cabin1, Mtor, Vps52, Vcpip1, Zdhhc24, Mrpl50, Nol8, Pprc1, Man1a2, Smarcad1, Dnajb3, Cd109, Hspd1, Eif4ebp3, Atm, Zbtb47, Rmnd5a, Rhobtb3, Slc4a1ap, Pi4k2b, Steap2, Ap1s3, Cep112, Dnajc3,
2410006F04Rik, Map3k14, 1700001L05Rik, Zcchc8, Git2, Atg3, Fastkd2, E2f6, Znf41-ps, Nbea, Ranbp2, Cecr2, Pxdn, Calm1, Mms19, Sdc3, Wee1, Fbxo45, Lzic, St3gal5, Celf5, Cdc16, Iqgap2, Ccp110, Msra,
Sec63, Pde4dip, Kcnb1, Gm17066, Nit2, Il17ra, Syne1, Zfp654, Rimklb, Ahdc1, Ralgps1, Fam174b, Gm5589, Phax, Relt, Pcdhga9, Tapt1, Dnajc28, Sfswap, Bcl6b, Tspoap1, Zfp970, Taf2, Lrrc49, Snap29,
Rnf216, Lamp2, Rnf44, Upf2, Larp1, Ccl7, Ndnf, Rreb1, Alkbh1, Btbd10, Nsd3, Rassf2, Med22, Baz2a, Etv6, Trp53i11, Aff4, A030001D20Rik, Sfmbt1, Ireb2, Gdap2, Mettl1, Lrrk1, Ccdc88a, Zcwpw1,
Pnisr, Fam178b, Suv39h2, Kbtbd3, Sestd1, Tent4b, Chd9, Uso1, Eif4g2, Rai14, 5430405H02Rik, Zfp874a, Wdr75, Itgae, Xaf1, Ubxn2a, Tubgcp3, Tango2, Npr2, Tnfaip3, Ccar1, Serbp1, Ctso, Ccdc25, Ston2,
Smarcc1, Atf4, Bdh1, Tmem143, Aen, Get1, Nasp, Cipc, Dusp3, Dnajc16, Coa5, Btaf1, Cars2, Zfp608, Crbn, Pnn, Dyrk1a, Zfp979, Mis18bp1, Ppm1d, Lipt1, Ppp1r14d, Fam78a, Xxylt1, Taf1,
9230114K14Rik, Sez6l2, Yy1, Tars1, Rnf125, Mtpap, Skil, Slc29a2, Zfp937, Ogfod1, Trub1, Eif4g3, Eaf2, Baz2b, Lrpprc, Mrpl30, Mia3, Creb1, Kdm5a, Raet1e, Ttc39b, Dgkq, Ythdc2, Eny2, Smim30

Targets reported both ways (2):
Atf7ip Snhg14
